Gene list: Embryonic Hescs Sirna-Mediated Hesc-Essential GSE103846 3
Species: Homo sapiens
Database: Enrichr library RNAseq Automatic GEO Signatures Human
Study: GSE103846
Set type: genes differentially expressed between conditions of a GEO RNA-seq study

Up-regulated or higher (250):
AC009065.1 AC016739.2 ACTC1 ADAMTS2 ADAR APCDD1L ARHGDIA ARMH4 ATN1 ATP5F1B ATP5MF ATP5MG ATP9B BCAM BMP2 C14orf119 C1orf94 CACNB1 CAMK2N2 CAND1 CASC3 CBLL1 CCNK CDC37 CIART
CLASRP COL1A1 COL6A1 COX5B COX6A1 COXFA4 CPSF1 CTPS2 CYP2S1 DAAM1 DBNDD1 DCP1A DCTN1 DDA1 DOK3 DUS1L DUS2 EEF2KMT EGLN3 EGR1 EIF1 EIF1AD ENO2 ENTPD2 EWSR1
EXD3 FA2H FAM20A FAM53C FKBP4 FOS FOSB FTL GALNT8 GDI1 GFY GP1BB GPI GRIN2D GSK3A GSTP1 GTF2IP4 HAT1 HDGF HGH1 HIGD1A HIRA HLA-A HMGA1 HNRNPC
HSPB1 IFITM3 INA INPP5J KATNB1 KPNB1 LARGE2 LDHA LIN28A LRRC37A2 LRRC41 LSM7 LY6G5B MAPK8IP1 MARCKSL1 MAT2A MDC1 MED12 MLF2 MT-ATP6 MT-ATP8 MT-CO1 MT-CO2 MT-CYB MT-ND2
MT-ND3 MT-ND4 MT-ND4L MT-ND5 MT-ND6 MTATP6P1 MTCO2P12 MTND2P28 MTND4P12 MTRNR2L12 MTRNR2L4 MUC3A MYH14 NAT14 NDUFA3 NDUFA7 NME4 NOL4L NOMO3 NONO NOP10 NPIPB5 NSA2 P2RY11 PABPC1
PACS1 PATL1 PAXIP1 PCDHB16 PCDHGB5 PELP1 PFDN5 PFN1 PHB1 PHC1P1 PHLDB1 PIERCE1 PLEKHG4 PLOD3 POLR2A POLR2F POLR2I POLR2J3 POLR2L POM121B PPIA PPRC1 PPT2-EGFL8 PRDX1 PRDX6
PROSER1 PTCD1 PTGDR2 PTMA PTMS PYY RAB15 RAD50 RASGRF2 RND2 RP1-37E16.12 RP11-231C14.4 RP11-345J4.5 RP11-572P18.1 RP5-1187M17.10 RPL10A RPL14 RPL21P75 RPL22 RPL23 RPL23AP42 RPL27 RPL28 RPL38 RPL39P5
RPL41 RPL9P8 RPLP1 RPLP2 RPS14 RPS17 RPS2 RPS27 RPS3 S100A10 SCAF4 SCNN1A SEC23IP SEPTIN6 SERF2 SERPINB9 SF3B4 SFSWAP SFTPB SH3BP5L SIGMAR1 SLC25A23 SLC30A3 SLC34A2 SLC35E1
SLC7A5 SNAPC4 SNRPD2 SNRPN SOD2 SORD SOX15 SP2 SPATC1L SRCAP SREK1IP1 SRRM1 SRSF5 SRXN1 ST14 STAC STC1 STOM SUPT4H1 SUPT5H SYNCRIP TAF6 TCF7L1 TCF7L2 TJP1
TLE5 TMEM52 TMSB10 TOB1 TROAP TUBA1C TUBA4A TUBB2BP1 TUBB4A TXNIP UBA52 UBAP1 UBE2G2 UCHL1 UPK3B UQCC6 UQCR10 VAMP2 VPS72 WAC WASF1 WASH7P ZBED3 ZCCHC17 ZFP36

Down-regulated or lower (250):
AC012314.3, AMN, NCOR1, BTF3, KRI1, UHMK1, FAT1, RP11-697E2.7, PLIN3, FOSL2, ACSS2, SEC11A, RBM14-RBM4, TMEM236, RP11-566K11.2, TCN2, FADS2, SESN2, SFN, ZACN, KLRD1, AC012314.4, LPP, SPIB, AMIGO1,
COL4A2, AC012314.5, ID3, PALM2AKAP2, KCNB1, PSMC4, CCND3, NBPF14, RP11-544M22.13, VENTX, TCHP, CASP8, ANGEL1, PTPRZ1, ZNF83, MAFB, ZNF672, S1PR3, EFR3B, RP11-529K1.3, NRCAM, MSANTD2, M6PR, MAN2A2, TMEM191B,
GRIPAP1, TOR1A, CPD, TRIM24, EMC6, RP11-468E2.2, OSBPL11, HSPD1, FREM2, ASPH, HSPA1B, PPT2, AC012314.1, HNRNPL, CD24P4, PRLR, RAC1P2, MTURN, MEIS3, BLOC1S5-TXNDC5, NSUN5P2, UBC, LRRC10B, RP11-261C10.7, PRKX,
CHKB-CPT1B, HSPG2, HSD17B11, FANCM, CHD4, SERPINH1, ENC1, HES1, ZNF319, ARPC4-TTLL3, HP1BP3, LDLR, CYB561A3, TGFBR1, NEMP1, SEMA6A, HK1, DGKZP1, KDR, PAM, DNAJB1, COMMD7, ABHD17AP1, ZNF276, FUS,
USP13, FLCN, TRIM11, LGI2, SERINC5, LSM3, RPL13, RHPN2, MRPS31P5, MKLN1, CLN8, SLC36A1, TNFAIP2, SEC11C, AC012314.6, ERBB2, CCDC28A, FAT3, DUSP6, TRIB2, MYH10, INTS13, EFNB1, C22orf39, ABHD2,
RLF, TMF1, RCAN2, PPP6R3, NFKBIE, TMEM50A, LYSMD4, SEPHS1, IGDCC3, APP, RP11-73M18.2, SLC2A1, INO80B, SERPINE1, VPS28, WIPI2, TNFRSF21, EEIG1, PPFIBP2, DEK, CNTFR, NOTCH1, TRAF4, SESN1, BCAP29,
RAB39B, RP11-577H5.5, PSAP, LPIN2, RP11-500M8.7, ORAI3, CTD-3074O7.11, SMTNL2, DSCC1, H3-3B, AP4B1, ELOVL6, HAUS6, DHX16, REV3L, STT3B, FADS1, SHISA3, PLXND1, GMPPA, RPA2, MCHR1, RPL15, FBF1, TREX2,
ARID3A, LZIC, LRRC37A, SLC2A3, KCTD6, STRADA, AKNA, COLGALT2, ST3GAL4, SFXN1, STK4, SPRY4, SPG21, TRIM71, SERPINF1, PTK7, RETREG3, ITPR3, SFRP2, GOLGA8B, NR6A1, FAM120A, AKR1B15, PCDHGB6, BTNL9,
PCDH1, STAT3, TRAM1, CD9, FBN2, HERC2P2, PDXK, SARAF, NCOA4, AC012314.2, ENPP2, B3GNT7, MN1, FHDC1, RGPD1, CASP10, CHCHD2, TNC, ZNF614, LONP2, KRT8, TMEM230, DHCR24, APH1A, LA16C-431H6.6,
TMED1, HAS3, ACADSB, KIAA0319L, HNRNPA3P6, CANX, PKM, NINJ1, RP11-340I6.6, CD40, IGF2R, JARID2, REEP5, ZER1, CTD-2550O8.5, PKIA, S1PR1, CD320, TSPAN9, MAN1B1, CTD-2561J22.2, BRI3BP, CKAP4, FAM78A, UNC5D
